Organism: Homo sapiens
Source: Enrichr library LINCS L1000 CRISPR KO Consensus Sigs
Set type: genes differentially expressed after knockdown, knockout, mutation or overexpression of the named gene
Resource: https://maayanlab.cloud/sigcom-lincs/#/Download

Up-regulated or higher (247):
ACAT2, ACD, ACTG2, ADA2, ADGRG2, AGO1, AGPAT5, ALDH1A2, ANP32A, ANPEP, AQP9, ARPC5, ARRB2, ASRGL1, ATAD2, AZIN1, B4GALT6, BARD1, BCHE, BEX1, BID, BIRC5, CAMK2N1, CASP10, CAV1,
CCK, CCL18, CCNA2, CCNB1IP1, CCR2, CD200, CD300A, CD302, CD93, CDC42, CDC42EP3, CDH6, CDKN2C, CENPN, CES1, CETN2, CHEK1, CHI3L1, CHI3L2, CHL1, CHRDL1, CHST1, CLEC4A, CLMN, CNPY3,
CNR1, COLEC12, CP, CPE, CPOX, CPVL, CRIP1, CRYBG1, CSTA, CX3CL1, CX3CR1, CXADR, CYP1B1, DBN1, DCK, DEGS1, DEPDC1, DHRS9, DKK2, DLGAP5, DMBT1, DOK5, DPYD, DPYSL2, DPYSL3,
DRC9, EFNB3, EIF3E, EMX2, ENO2, EOGT, ESR1, FABP7, FAR2, FBXO5, FCGBP, FGR, FHL1, FNBP1, FOXN3, GABRP, GAP43, GEMIN2, GLDC, GNAS, GNG4, GRB7, GTPBP8, GTSE1, HAUS4,
HCK, HELLS, HMGA1, HMGN2, HOXC6, HS3ST1, IARS2, IDH2, IFI16, IL17RB, IL27RA, ILF2, INSR, IRAK3, IVNS1ABP, KCNJ2, KCNMB1, KCTD12, KIF18A, KIF20A, KIF23, KMO, KRT15, KRT19, L1TD1,
LAMP5, LILRA2, LMNB1, LMO4, LTA4H, LTF, LY86, MAD2L1, MAP2K6, MARCKS, MATR3, MCM10, MCTP1, MDFIC, MKI67, MLF1, MMP7, MS4A6A, MUC16, MUC4, MXRA5, NANOG, NBEA, NCF2, NDC80,
NELL2, NFKBIE, NIPSNAP2, NONO, NPM3, NREP, NRGN, NRN1, NUDT11, NUDT21, NXPE3, OLFM1, PADI2, PAK1, PAPSS1, PBK, PCBP2, PDE4B, PHACTR4, PIH1D1, PKIA, PLAC8, PLCB1, PLK1, POSTN,
PPP2R3C, PPP3CB, PRKCB, PROM1, PRR7, PTX3, RAD51AP1, RAD54B, RAMP1, RARRES1, RBM47, RBMX, RBPJ, RFC5, RGS10, RNASE2, SAMHD1, SCG2, SCG3, SCGB1A1, SCN3A, SDC2, SDHAF3, SELL, SEPHS1,
SERPINA1, SERPINA3, SERPINF1, SET, SHCBP1, SINHCAF, SLC22A4, SLC25A5, SLC25A6, SLC34A2, SLC35A5, SLC6A14, SNAP25, SPA17, SPC25, SRP9, ST6GAL1, STEAP1, SUMO3, SYNM, TAF9B, TCEA1, TDP1, TEAD4, TLR4,
TMC5, TMEFF1, TMEM231, TMSB15A, TMT1A, TOMM20, TRMT5, TTF1, UBR7, USP10, VTCN1, WFDC2, XPO7, YBX1, YME1L1, ZBTB18, ZNF124, ZNF217, ZNF22, ZNF32, ZNF423, ZNF589

Down-regulated or lower (245):
ABAT, ABCC4, ABCG1, ABHD4, ACADVL, ADI1, ADM, AK1, AKR1B10, AKR1C1, AKR1C2, ANK2, ANKS1A, ARAP2, AREG, ASPA, ATF3, ATP9A, AUTS2, AVPI1, BASP1, BSG, BST2, BTG1, C1QA,
C1QB, C1R, C1S, CCL19, CD320, CD55, CD81, CDH17, CDKN1A, CDKN1C, CEACAM1, CEACAM6, CFB, CFH, CHAC1, CHIC2, CHP1, CITED2, CLU, COBLL1, COL16A1, COMT, COQ8A, CPA3, CPS1,
CRCT1, CST7, CTSA, CTSL, CXCL10, CXCL13, CXCL14, CXCL2, CXCL9, CYB5A, CYB5R1, CYP2J2, DAB2, DCN, DHRS2, DLK1, DNAJA3, DNAJB2, DOCK9, DRAP1, DSP, DUSP1, ECHDC2, ECM1, EDN1,
ELOVL1, ETS2, FBLN5, FBN2, FGF9, FGG, FKBP11, FNDC3B, FOXO1, FSTL3, FTH1, FXYD3, GAREM1, GEM, GNA11, GOLGA8A, GPR137B, GPX2, GREM1, GZMA, GZMK, HERC6, HMG20B, HMGCS1, HMGCS2,
HMOX1, HOPX, HPGD, HSD17B2, HSPA1A, HSPA2, HSPB8, IFI27, IFI35, IFI6, IFIH1, IFIT1, IFIT3, IGHMBP2, IKBKE, IL32, IL7R, INPP4B, IRS2, ISG15, ISG20, ITGAV, JCHAIN, JUNB, JUP,
KANK1, KLF2, KLF5, KLF9, KRT16, KRT18, KRT20, KRT6A, KRT8, LAMB2, LGALS3BP, LONP2, LRPAP1, LRRC17, LXN, MAF, MAP1LC3B, MAP7, MBNL2, MBP, MFAP3L, MICAL2, MITF, MLLT11, MPRIP,
MTCL1, MYO6, NDRG1, NNMT, NR4A1, NR4A2, NUPR1, OAS1, OSBPL1A, PARP12, PBXIP1, PCK1, PCSK6, PDGFD, PDGFRA, PDK4, PER1, PFKFB3, PHACTR2, PHLDA1, PLCB4, PLK2, PON2, PPIC, PRKCZ,
PRSS3, PTPRCAP, QPRT, QSOX1, RAB8A, RABAC1, RB1, RCAN2, RCN1, REXO2, RGS1, RGS13, RHOB, RHOBTB3, RNASE1, ROBO1, RRAGD, RRBP1, S100A4, S100P, SECISBP2L, SEMA3C, SEMA5A, SERPINE2, SERPING1,
SFRP4, SIK1, SLC26A2, SLC46A3, SPINK1, SPP1, SPRR1A, SPRR1B, SPRR2B, SPRR3, SRD5A1, SST, STAB1, STAP2, STK10, SUPV3L1, SYNE1, TARP, TBX2, TBX3, TCF4, TCTA, TFF3, TIMM13, TIMP1,
TIPARP, TMPRSS11E, TPD52L1, TPSAB1, TPSB2, TRIB2, TRIO, TSC22D1, TSC22D2, TSPAN13, TST, TUBA4A, TUFT1, TXNDC9, UBE2L6, UCHL1, VCAM1, WT1, XAF1, ZBTB20

Gene list: ENOX2
